# AA92593

Organism: Homo sapiens
Source: Enrichr library Proteomics Drug Atlas 2023
Set type: proteins whose abundance changes after treatment with a compound
Resource: https://www.nature.com/articles/s41587-022-01539-0

Up-regulated or higher (147):
- ABCC5 (ATP binding cassette subfamily C member 5)
- ACAP3 (ArfGAP with coiled-coil, ankyrin repeat and PH domains 3)
- ADARB1 (adenosine deaminase RNA specific B1)
- ADPRH (ADP-ribosylarginine hydrolase)
- ANKRD46 (ankyrin repeat domain 46)
- AP5B1 (adaptor related protein complex 5 subunit beta 1)
- ATP6V0D1 (ATPase H+ transporting V0 subunit d1)
- ATP6V1B1 (ATPase H+ transporting V1 subunit B1)
- ATPAF2 (ATP synthase mitochondrial F1 complex assembly factor 2)
- BRD9 (bromodomain containing 9)
- CAMKK1 (calcium/calmodulin dependent protein kinase kinase 1)
- CASP7 (caspase 7)
- CASZ1 (castor zinc finger 1)
- CCDC90B (coiled-coil domain containing 90B)
- CCN2 (cellular communication network factor 2)
- CHD6 (chromodomain helicase DNA binding protein 6)
- CIAO1 (cytosolic iron-sulfur assembly component 1)
- COMTD1 (catechol-O-methyltransferase domain containing 1)
- COPS4 (COP9 signalosome subunit 4)
- CORO2A (coronin 2A)
- CSTF1 (cleavage stimulation factor subunit 1)
- CTBP2 (C-terminal binding protein 2)
- CYB561 (cytochrome b561)
- DBR1 (debranching RNA lariats 1)
- DCTD (dCMP deaminase)
- DSTN (destrin, actin depolymerizing factor)
- DTWD2 (DTW motif tRNA-uridine aminocarboxypropyltransferase 2)
- EEF1A1 (eukaryotic translation elongation factor 1 alpha 1)
- EEFSEC (eukaryotic elongation factor, selenocysteine-tRNA specific)
- EIF3K (eukaryotic translation initiation factor 3 subunit K)
- EIF6 (eukaryotic translation initiation factor 6)
- ELAC1 (elaC ribonuclease Z 1)
- EML3 (EMAP like 3)
- EPHA1 (EPH receptor A1)
- ERH (ERH mRNA splicing and mitosis factor)
- EWSR1 (EWS RNA binding protein 1)
- EXT1 (exostosin glycosyltransferase 1)
- EYS (EGF-like photoreceptor maintenance factor)
- F2 (coagulation factor II, thrombin)
- F5 (coagulation factor V)
- FABP5 (fatty acid binding protein 5)
- FBXL17 (F-box and leucine rich repeat protein 17)
- FBXO3 (F-box protein 3)
- FCF1 (FCF1 rRNA-processing protein)
- FHL1 (four and a half LIM domains 1)
- FSIP2 (fibrous sheath interacting protein 2)
- G2E3 (G2/M-phase specific E3 ubiquitin protein ligase)
- GALNT14 (polypeptide N-acetylgalactosaminyltransferase 14)
- GDE1 (glycerophosphodiester phosphodiesterase 1)
- GINS2 (GINS complex subunit 2)
- GNB1 (G protein subunit beta 1)
- GPCPD1 (glycerophosphocholine phosphodiesterase 1)
- GSTT2 (glutathione S-transferase theta 2 (gene/pseudogene))
- GTF3A (general transcription factor IIIA)
- HAUS2 (HAUS augmin like complex subunit 2)
- HAUS4 (HAUS augmin like complex subunit 4)
- HBA1 (hemoglobin subunit alpha 1)
- ILRUN (inflammation and lipid regulator with UBA-like and NBR1-like domains)
- INPP5E (inositol polyphosphate-5-phosphatase E)
- KANK3 (KN motif and ankyrin repeat domains 3)
- KCNAB1 (potassium voltage-gated channel subfamily A regulatory beta subunit 1)
- KDELR1 (KDEL endoplasmic reticulum protein retention receptor 1)
- KHK (ketohexokinase)
- KIF2C (kinesin family member 2C)
- LASP1 (LIM and SH3 protein 1)
- LATS2 (large tumor suppressor kinase 2)
- LGALS1 (galectin 1)
- LPIN1 (lipin 1)
- LRRC20 (leucine rich repeat containing 20)
- LYPLA2 (lysophospholipase 2)
- MANEA (mannosidase endo-alpha)
- MARCKS (myristoylated alanine rich protein kinase C substrate)
- MARK3 (microtubule affinity regulating kinase 3)
- MAU2 (MAU2 sister chromatid cohesion factor)
- MBTD1 (mbt domain containing 1)
- MCOLN1 (mucolipin TRP cation channel 1)
- METAP1 (methionyl aminopeptidase 1)
- MIF4GD (MIF4G domain containing)
- MIS12 (MIS12 kinetochore complex component)
- MOB4 (MOB family member 4, phocein)
- MRPL35 (mitochondrial ribosomal protein L35)
- NAA20 (N-alpha-acetyltransferase 20, NatB catalytic subunit)
- NANS (N-acetylneuraminate synthase)
- NAPA (NSF attachment protein alpha)
- NCBP1 (nuclear cap binding protein subunit 1)
- NDUFAF3 (NADH:ubiquinone oxidoreductase complex assembly factor 3)
- NIPSNAP2 (nipsnap homolog 2)
- NPM3 (nucleophosmin/nucleoplasmin 3)
- NR2C2AP (nuclear receptor 2C2 associated protein)
- P3H4 (prolyl 3-hydroxylase family member 4 (inactive))
- PAQR4 (progestin and adipoQ receptor family member 4)
- POP5 (POP5 ribonuclease P/MRP subunit)
- POTEE (POTE ankyrin domain family member E)
- PRRG1 (proline rich and Gla domain 1)
- PRX (periaxin)
- PSMG4 (proteasome assembly chaperone 4)
- PTPRK (protein tyrosine phosphatase receptor type K)
- QSOX1 (quiescin sulfhydryl oxidase 1)
- QTRT1 (queuine tRNA-ribosyltransferase catalytic subunit 1)
- RAB3D (RAB3D, member RAS oncogene family)
- RACK1 (receptor for activated C kinase 1)
- RAD51B (RAD51 paralog B)
- RAP1B (RAP1B, member of RAS oncogene family)
- RAP1GDS1 (Rap1 GTPase-GDP dissociation stimulator 1)
- RBMS1 (RNA binding motif single stranded interacting protein 1)
- RCBTB1 (RCC1 and BTB domain containing protein 1)
- RELA (RELA proto-oncogene, NF-kB subunit)
- RFTN1 (raftlin, lipid raft linker 1)
- RHOB (ras homolog family member B)
- RHOC (ras homolog family member C)
- RMND5A (required for meiotic nuclear division 5 homolog A)
- RNASE4 (ribonuclease A family member 4)
- RNASEL (ribonuclease L)
- RNF14 (ring finger protein 14)
- RNF5 (ring finger protein 5)
- RNH1 (ribonuclease/angiogenin inhibitor 1)
- RPLP1 (ribosomal protein lateral stalk subunit P1)
- RPP14 (ribonuclease P/MRP subunit p14)
- RRAGB (Ras related GTP binding B)
- SEC13 (SEC13 homolog, nuclear pore and COPII component)
- SLC26A2 (solute carrier family 26 member 2)
- SLC35A3 (solute carrier family 35 member A3)
- SNRNP48 (small nuclear ribonucleoprotein U11/U12 subunit 48)
- SP1 (Sp1 transcription factor)
- SRD5A3 (steroid 5 alpha-reductase 3)
- SYNE1 (spectrin repeat containing nuclear envelope protein 1)
- TBC1D13 (TBC1 domain family member 13)
- TIMP3 (TIMP metallopeptidase inhibitor 3)
- TLE3 (TLE family member 3, transcriptional corepressor)
- TPCN1 (two pore segment channel 1)
- TRAM2 (translocation associated membrane protein 2)
- TTC38 (tetratricopeptide repeat domain 38)
- TTLL4 (tubulin tyrosine ligase like 4)
- TUBB2A (tubulin beta 2A class IIa)
- USP6NL (USP6 N-terminal like)
- VAV1 (vav guanine nucleotide exchange factor 1)
- VEZF1 (vascular endothelial zinc finger 1)
- VPS28 (VPS28 subunit of ESCRT-I)
- VTN (vitronectin)
- WDFY1 (WD repeat and FYVE domain containing 1)
- XTBD1 (XRN2 binding domain containing 1)
- ZBTB45 (zinc finger and BTB domain containing 45)
- ZKSCAN1 (zinc finger with KRAB and SCAN domains 1)
- ZNF407 (zinc finger protein 407)
- ZNF414 (zinc finger protein 414)
- ZNF623 (zinc finger protein 623)
- ZSCAN21 (zinc finger and SCAN domain containing 21)

Down-regulated or lower (135):
- ACYP1 (acylphosphatase 1)
- AK2 (adenylate kinase 2)
- ANP32A (acidic nuclear phosphoprotein 32 family member A)
- ANP32B (acidic nuclear phosphoprotein 32 family member B)
- ANP32E (acidic nuclear phosphoprotein 32 family member E)
- AREG (amphiregulin)
- ATP5IF1 (ATP synthase inhibitory factor subunit 1)
- AURKAIP1 (aurora kinase A interacting protein 1)
- BAG3 (BAG cochaperone 3)
- BCL9 (BCL9 transcription coactivator)
- BCL9L (BCL9 like)
- BIRC5 (baculoviral IAP repeat containing 5)
- BRD10 (bromodomain containing 10)
- C1QBP (complement C1q binding protein)
- CALU (calumenin)
- CBFA2T2 (CBFA2/RUNX1 partner transcriptional co-repressor 2)
- CCDC97 (coiled-coil domain containing 97)
- CD2BP2 (CD2 cytoplasmic tail binding protein 2)
- CD46 (CD46 molecule)
- CD58 (CD58 molecule)
- CD63 (CD63 molecule)
- CDK2AP1 (cyclin dependent kinase 2 associated protein 1)
- CFAP36 (cilia and flagella associated protein 36)
- CNPY2 (canopy FGF signaling regulator 2)
- CRELD2 (CRELD disulfide isomerase 2)
- CROCC2 (ciliary rootlet coiled-coil, rootletin family member 2)
- CRTC1 (CREB regulated transcription coactivator 1)
- CSTF2T (cleavage stimulation factor subunit 2 tau variant)
- CUL9 (cullin 9)
- DBN1 (drebrin 1)
- DR1 (down-regulator of transcription 1)
- EEF1B2 (eukaryotic translation elongation factor 1 beta 2)
- EIF1AD (eukaryotic translation initiation factor 1A domain containing)
- ENSA (endosulfine alpha)
- ENY2 (ENY2 transcription and export complex 2 subunit)
- EPB41L5 (erythrocyte membrane protein band 4.1 like 5)
- FAM89A (family with sequence similarity 89 member A)
- FBRSL1 (fibrosin like 1)
- FBXO17 (F-box protein 17)
- FCHSD2 (FCH and double SH3 domains 2)
- FOXC1 (forkhead box C1)
- FOXJ2 (forkhead box J2)
- FSTL1 (follistatin like 1)
- FTH1 (ferritin heavy chain 1)
- FUBP1 (far upstream element binding protein 1)
- GEMIN8 (gem nuclear organelle associated protein 8)
- GFER (growth factor, augmenter of liver regeneration)
- GOLGA1 (golgin A1)
- GTF2A1 (general transcription factor IIA subunit 1)
- GTF3C6 (general transcription factor IIIC subunit 6)
- H3C1 (H3 clustered histone 1)
- IFT43 (intraflagellar transport 43)
- IGBP1 (immunoglobulin binding protein 1)
- IGFBP2 (insulin like growth factor binding protein 2)
- ISY1 (ISY1 spliceosome associated protein)
- JPT1 (Jupiter microtubule associated homolog 1)
- JPT2 (Jupiter microtubule associated homolog 2)
- KGD4 (alpha-ketoglutarate dehydrogenase subunit 4)
- KHSRP (KH-type splicing regulatory protein)
- KMT2B (lysine methyltransferase 2B)
- LSM8 (LSM8 homolog, U6 small nuclear RNA associated)
- LYSMD2 (LysM domain containing 2)
- MAX (MYC associated transcriptional regulator X)
- MBP (myelin basic protein)
- MCRIP2 (MAPK regulated corepressor interacting protein 2)
- MED4 (mediator complex subunit 4)
- MICAL2 (microtubule associated monooxygenase, calponin and LIM domain containing 2)
- MNX1 (motor neuron and pancreas homeobox 1)
- MRNIP (MRN complex interacting protein)
- MSRB2 (methionine sulfoxide reductase B2)
- MT1E (metallothionein 1E)
- MT1X (metallothionein 1X)
- MT2A (metallothionein 2A)
- MTFR1L (mitochondrial fission regulator 1 like)
- MZT2A (mitotic spindle organizing protein 2A)
- NCSTN (nicastrin)
- NDUFA8 (NADH:ubiquinone oxidoreductase subunit A8)
- NDUFS6 (NADH:ubiquinone oxidoreductase subunit S6)
- NRBF2 (nuclear receptor binding factor 2)
- NSFL1C (NSFL1 cofactor)
- OSTF1 (osteoclast stimulating factor 1)
- OTUD5 (OTU deubiquitinase 5)
- PCBD2 (pterin-4 alpha-carbinolamine dehydratase 2)
- PDCD5 (programmed cell death 5)
- PDXK (pyridoxal kinase)
- PEBP1 (phosphatidylethanolamine binding protein 1)
- PFDN2 (prefoldin subunit 2)
- PITHD1 (PITH domain containing 1)
- POLR3K (RNA polymerase III subunit K)
- PRDX4 (peroxiredoxin 4)
- PRKCSH (PRKCSH beta subunit of glucosidase II)
- PSMD9 (proteasome 26S subunit, non-ATPase 9)
- PSME1 (proteasome activator subunit 1)
- PTMA (prothymosin alpha)
- RCN1 (reticulocalbin 1)
- RELB (RELB proto-oncogene, NF-kB subunit)
- RIOX1 (ribosomal oxygenase 1)
- RNF126 (ring finger protein 126)
- RPIA (ribose 5-phosphate isomerase A)
- S100A10 (S100 calcium binding protein A10)
- SELENOI (selenoprotein I)
- SERINC1 (serine incorporator 1)
- SET (SET nuclear proto-oncogene)
- SIMC1 (SUMO interacting motifs containing 1)
- SKA3 (spindle and kinetochore associated complex subunit 3)
- SMPDL3B (sphingomyelin phosphodiesterase acid like 3B)
- SOD1 (superoxide dismutase 1)
- SPATA33 (spermatogenesis associated 33)
- SRSF9 (serine and arginine rich splicing factor 9)
- SSR1 (signal sequence receptor subunit 1)
- STMN1 (stathmin 1)
- STMN2 (stathmin 2)
- SUCO (SUN domain containing ossification factor)
- TANK (TRAF family member associated NFKB activator)
- TBCA (tubulin folding cofactor A)
- TFAP4 (transcription factor AP-4)
- TMEM131L (transmembrane 131 like)
- TNFRSF10B (TNF receptor superfamily member 10b)
- TPD52 (tumor protein D52)
- TPM2 (tropomyosin 2)
- TPM3 (tropomyosin 3)
- TPM4 (tropomyosin 4)
- TRIP11 (thyroid hormone receptor interactor 11)
- TSSC4 (tumor suppressing subtransferable candidate 4)
- TTC9C (tetratricopeptide repeat domain 9C)
- UBXN1 (UBX domain protein 1)
- UQCRB (ubiquinol-cytochrome c reductase binding protein)
- WTAP (WT1 associated protein)
- ZCCHC10 (zinc finger CCHC-type containing 10)
- ZGRF1 (zinc finger GRF-type containing 1)
- ZNF428 (zinc finger protein 428)
- ZNF503 (zinc finger protein 503)
- ZNF579 (zinc finger protein 579)
- ZWINT (ZW10 interacting kinetochore protein)
- ZYX (zyxin)
